Organism: Rattus norvegicus
Source: Enrichr library DrugMatrix
Set type: genes differentially expressed in rat or human cells and tissues after a compound
Resource: https://ntp.niehs.nih.gov/drugmatrix/

Up-regulated or higher (348):
Abcf1, Actl6a, Ada, Adam15, Ahcy, Aif1, Ak2, Akr1a1, Alad, Alox15, Alox5ap, Amfr, Anapc11, Anapc15, Anapc5, Anp32a, Anp32e, Ap2m1, Aph1a, Apoo, ARD1, Arhgdib, Asic3, Atg16l1, Atp5f1d,
Atp5mc2, Atp5mc3, Atp5po, Atp6ap2, Atp6v0b, Baat, Babam1, Babam2, Bach1, Banf1, Bloc1s2, Btf3, Bzw2, C1qa, C1qb, C1qbp, C1qc, Calm2, Calm3, Capg, Ccdc22, Cct2, Cdc42, Cdca8, Cdh1,
Cdk1, Chst10, Ciapin1, Cib1, Cisd1, Ckap5, Cln6, Clns1a, Cnot8, Cntf, Col4a1, Cops4, Cops9, Copz1, Cox14, Cox5a, Creld2, Csde1, Csgalnact2, Ctbp1, Ctdsp1, Cuta, Cyp51, Dctpp1, Ddx27,
Ddx39a, Dennd4b, Dmac1, Dnajc15, Dnpep, Dpp7, Eef1b2, Eif2s1, Eif2s2, Eif3g, Eif3h, Eif4ebp1, Eif4g2, Emc6, Erp29, Etf1, Ethe1, Exosc4, Fam117a, Fam120a, Fancd2, Fbl, Fbln5, Fcna, Fcnb,
Fen1, Fip1l1, Fkbp11, Foxa3, Gar1, Gda, Ggh, Git2, Glod5, Gmfg, Gnb1, Gpbp1, Gtf2b, H1f0, Hacd2, Hbs1l, Hdac1, Hdgfl2, HIST1H4B, Hmgn3, Hp, Hspa5, Hspe1, Hypk, Ibsp,
Ifngr1, Ikzf5, Immt, Irf7, Irf9, Itm2c, Itpa, Kcnn4, Kdelr1, Pnp, Kmt2b, Kmt2c, Kmt5a, Lamtor1, Lamtor2, Lamtor3, Lcat, Lcn2, Ldha, Ldhal1, Lenep, Lgals3bp, Lman1, LOC120101643, Lsm5,
Lsm8, Luc7l2, Lyar, Macroh2a1, Manf, Mapk7, Mdc1, Mdh2, Mgat3, Mgst1, Micos10, Mif, Mmp14, Mogs, Morc3, Mpp1, Mpst, Mrpl16, Mrpl17, Mrpl28, Mrps12, Mrps14, Mrps16, Mrps23, Mrps24,
Mrps33, Msrb1, Nap1l4, Naxe, Ndufa3, Ndufa5, Ndufaf8, Ndufb11, Ndufb8, Ndufs7, Nedd8, Nkg7, Nlgn2, Nme1, Nme2, Nop14, Npc2, Nsun2, Nudt16l1, Nup93, Oas1k, Papss1, Pcna, Pecr, Pfdn1,
Pfdn5, Pgam1, Pgap6, Pgk1, Pgls, Pglyrp1, Phb2, Phpt1, Pik3cd, Polr1h, Polr2g, Polr2i, Pop7, Popdc2, Ppa1, Ppie, Ppm1a, Ppp1r18, Prdx1, Prph, Psat1, Psma5, Psma6, Psmb10, Psmb3,
Psmb7, Psmb9, Psmc1, Psmc2, Psmd13, Psmd2, Psmd3, Psme1, Psme2, Psmg1, Ptpn6, Pts, Rab11a, Rab38, Rab5if, Racgap1, Rack1, Rbbp7, Rbm10, Rexo2, Rfwd3, RGD1561181, RGD1563521, Rhoa, Rnf114,
Rnps1, Rock2, Rpia, Rpl21, Rpl29, Rpl32, Rpl39, Rps10, Rps15, Rps17, Rps19, Rps20, Rps3a, Rps7-ps20, Rps8, Rsad2, S100a9, Sae1, Samd9, Samm50, Sap18, Sdf2l1, Sdhb, Selenoh, Serp1,
Sert1, Sf3b2, Sgta, Sh3bgrl3, Shmt2, Slc25a3, Slpi, Smad5, Sms, Snrpel1, Snx5, Sod1, Sp110, Spc24, Spcs3, Srgn, Srm, Srrm2, Srsf3, Ssr2, Stat3, Stt3b, Sub1, Sumo3, Supt16h,
Swi5, Tacr1, Tada1, Taldo1, Tbpl1, Tcp1, Timm13, Tmed10, Tmed7, Tmed9, Tmem134, Tmem147, Tmem14c, Tmem223, Tmem254, Tmem256, Tmem50a, Tmem97, Tor1aip1, Tpsb2, Tpt1, Trappc1, Trappc2l, Trim27, Tsc22d4,
Ttc9c, Ttn, Tubb5, Txn1, Txnip, Ube2l6, Ube2r2, Ucp2, Ufl1, Uqcrc2, Uqcrh, Usp18, Usp5, Utp3, Vdac2, Vim, Vma22, Vps29, Wdr83os, Ybx1, Ybx3, Ypel3, Zfx

Down-regulated or lower (252):
Bnip3l, Ebf1, Anxa1, Eif5, Cd74, Msl1, Ywhah, Prpf6, Slc16a1, Rab6a, Acta2, Gabpb1, LOC685548, Tagln2, Ccni, Clk3, Slc4a1, Smap2, Kcna2, Itgb1, Ilk, Idh3g, Cd37, Lsm14a, Lcp1,
Fhl1, Ccnt2, Taf4, Cxcl12, Mrpl53, Cd48, Mki67, Tmcc2, Inpp5a, Mier1, Rpl10, Slc40a1, Snx3, Mknk1, Il16, H2az2, Ostf1, Tln1, Ccdc47, LOC120102456, Wbp2, Ccl6, Dot1l, LOC498277, Col1a1,
Dapk1, Gripap1, Nxt1, Selenop, Tubb4b, Tgoln2, Gatad1, Ankrd10, Cltc, Akt2, Chtopl1, RT1-Da, H2ax, Arhgap11a, Ptpn11, Cbln2, Katnbl1, Septin5, Stmn1, Ubr7, Use1, Ubqln1, Usp32, Ncapd2, Diaph1,
Thada, Flna, Tfrc, Arhgef18, Cpeb4, Zfand6, Lamp1, Hectd1, Tacc3, Rasa3, Sltm, Rraga, Cdc50a, Picalm, Rbm39, Ccna2, Rpsa, Rps11, Rb1, Cul3, Mkrn1, Mmp9, Hnrnpa1, Khk, Rac1,
Trak2, Wipf1, Sephs1, Dusp7, Gclm, Cxxc5, Gsta2, Tbca, Rpl12, Lrg1, F5, Son, Npy, Kel, Zfp36l2, LOC366772, Trir, Lbr, Arf5, Hnrnpf, Ewsr1, Map2k1, Hck, Pld2, Ankrd13c,
Marchf6, Evi2a, Snw1, Prf1, Ptprc, Mrps5, Sdf4, Mxd4, Gemin2, Lig1, Tnfsf13, Myh9, Minpp1, Rpl10a, Comt, Ppp1cb, Serbp1, Nudt4, Hk1, Rnf130, Myadm, Lig4, Spop, Nedd4, Akap12,
Ypel4, Ube2b, Nop53, Igfbp5, Lcp2, Lyz2, Cert1, Prg2, Cnppd1, Lyl1, Cnn2, Dnajc9, Hp1bp3, Alas2, Urod, Degs1, Vwf, Rps6, Tpm4, Cd44, Sparc, Atp5f1a, Cdc25b, Tarbp2, Ogt,
C17h6orf62-ps1, Dock8, Nedd4l, Slc38a2, Nfe2, Ceacam1, Serf2, Ctsf, Gadd45a, Zfp638, Fech, Pan3, Bcap31, Btbd1, Cd36, Eif4a1, Hmgb1, Stradb, Gtpbp2, Memo1, Plbd1, Rpl23, Dusp11, Fam111a, Rbm3,
Prdx2, Lrba, Atosb, Gypc, Gnai3, Emb, Ppp2ca, Gclc, HIAT1, Rnasek, Ap1s2, Tspan3, Top1, S100a4, Bpgm, Nnt, Dstn, Dennd5a, Abcb6, Xpo7, Fgl2, Bcas2, Tcp11l2, Isca1, Cnot10,
Srsf11, Pcbp1, Ppp1cc, Fth1, Uba2, Ptpn18, Cavin2, Srd5a3, Vdac3, Resf1, Abcb10, Hnrnpk, Ca2, Atp2b1, Fmnl3, Glcci1, Rnf10, Hipk1, Prpf39, Mrpl32, Dek, Sdcbp, Usp7, Nptxr, Nek9,
Uhrf2, Hspa8

Gene set: Penciclovir-1200 mg/kg in Corn Oil-Rat-Bone marrow-1d
